Organism: Homo sapiens
Source: Enrichr library LINCS L1000 Chem Pert
Set type: genes differentially expressed after treatment with a drug or compound
Resource: https://clue.io/

Up-regulated or higher (112):
- WIPI1 (WD repeat domain, phosphoinositide interacting 1)
- HSP90B1 (heat shock protein 90 beta family member 1)
- QPRT (quinolinate phosphoribosyltransferase)
- DUSP22 (dual specificity phosphatase 22)
- CTH (cystathionine gamma-lyase)
- CD63 (CD63 molecule)
- CCPG1 (cell cycle progression 1)
- CD55 (CD55 molecule (Cromer blood group))
- MBNL2 (muscleblind like splicing regulator 2)
- HYOU1 (hypoxia up-regulated 1)
- KYNU (kynureninase)
- C6orf62 (chromosome 6 open reading frame 62)
- SEC61G (SEC61 translocon subunit gamma)
- SLC1A4 (solute carrier family 1 member 4)
- WDR45 (WD repeat domain 45)
- LCN2 (lipocalin 2)
- ARHGEF2 (Rho/Rac guanine nucleotide exchange factor 2)
- ISG20 (interferon stimulated exonuclease gene 20)
- USO1 (USO1 vesicle transport factor)
- NIBAN1 (niban apoptosis regulator 1)
- IDS (iduronate 2-sulfatase)
- HSPA13 (heat shock protein family A (Hsp70) member 13)
- NFIL3 (nuclear factor, interleukin 3 regulated)
- TFF1 (trefoil factor 1)
- SERP1 (stress associated endoplasmic reticulum protein 1)
- MAN2A1 (mannosidase alpha class 2A member 1)
- SLC7A11 (solute carrier family 7 member 11)
- CD36 (CD36 molecule (CD36 blood group))
- CST3 (cystatin C)
- MSMO1 (methylsterol monooxygenase 1)
- SELENOP (selenoprotein P)
- FDFT1 (farnesyl-diphosphate farnesyltransferase 1)
- TMED5 (transmembrane p24 trafficking protein 5)
- TRIB3 (tribbles pseudokinase 3)
- ARF4 (ARF GTPase 4)
- GALNT7 (polypeptide N-acetylgalactosaminyltransferase 7)
- GFPT1 (glutamine--fructose-6-phosphate transaminase 1)
- SMAD3 (SMAD family member 3)
- LYZ (lysozyme)
- H2BC21 (H2B clustered histone 21)
- SEC31A (SEC31 homolog A, COPII component)
- UCHL1 (ubiquitin C-terminal hydrolase L1)
- KDELR2 (KDEL endoplasmic reticulum protein retention receptor 2)
- IL6ST (interleukin 6 cytokine family signal transducer)
- EIF2AK3 (eukaryotic translation initiation factor 2 alpha kinase 3)
- ASAH1 (N-acylsphingosine amidohydrolase 1)
- PITPNC1 (phosphatidylinositol transfer protein cytoplasmic 1)
- MIR22HG (MIR22 host gene)
- YIPF6 (Yip1 domain family member 6)
- YPEL5 (yippee like 5)
- SERPINB2 (serpin family B member 2)
- ITGAV (integrin subunit alpha V)
- C5 (complement C5)
- CYP51A1 (cytochrome P450 family 51 subfamily A member 1)
- WASHC4 (WASH complex subunit 4)
- ZNF91 (zinc finger protein 91)
- SMPDL3A (sphingomyelin phosphodiesterase acid like 3A)
- DNAJC12 (DnaJ heat shock protein family (Hsp40) member C12)
- RASSF2 (Ras association domain family member 2)
- RAB31 (RAB31, member RAS oncogene family)
- TSC22D3 (TSC22 domain family member 3)
- LDLR (low density lipoprotein receptor)
- MCFD2 (multiple coagulation factor deficiency 2, ER cargo receptor complex subunit)
- TIMP1 (TIMP metallopeptidase inhibitor 1)
- ME1 (malic enzyme 1)
- SCD (stearoyl-CoA desaturase)
- SULT1A1 (sulfotransferase family 1A member 1)
- BNIP3L (BCL2 interacting protein 3 like)
- MSRB1 (methionine sulfoxide reductase B1)
- G0S2 (G0/G1 switch 2)
- FAM114A1 (family with sequence similarity 114 member A1)
- INSIG1 (insulin induced gene 1)
- FAM13A (family with sequence similarity 13 member A)
- PLOD2 (procollagen-lysine,2-oxoglutarate 5-dioxygenase 2)
- LAMTOR5 (late endosomal/lysosomal adaptor, MAPK and MTOR activator 5)
- NUCB2 (nucleobindin 2)
- SQLE (squalene epoxidase)
- GALNT3 (polypeptide N-acetylgalactosaminyltransferase 3)
- FGG (fibrinogen gamma chain)
- MANF (mesencephalic astrocyte derived neurotrophic factor)
- S100A12 (S100 calcium binding protein A12)
- HMGCS1 (3-hydroxy-3-methylglutaryl-CoA synthase 1)
- FOLR1 (folate receptor alpha)
- DNAJB9 (DnaJ heat shock protein family (Hsp40) member B9)
- ATMIN (ATM interactor)
- CLU (clusterin)
- H2AC6 (H2A clustered histone 6)
- VEGFA (vascular endothelial growth factor A)
- CLDN10 (claudin 10)
- EGF (epidermal growth factor)
- ARMCX3 (armadillo repeat containing X-linked 3)
- CSTA (cystatin A)
- SEC24A (SEC24 homolog A, COPII component)
- LY96 (lymphocyte antigen 96)
- PSMD10 (proteasome 26S subunit, non-ATPase 10)
- PROM1 (prominin 1)
- TM4SF1 (transmembrane 4 L six family member 1)
- ANXA5 (annexin A5)
- BAMBI (BMP and activin membrane bound inhibitor)
- TMEM45A (transmembrane protein 45A)
- FOXO1 (forkhead box O1)
- UFM1 (ubiquitin fold modifier 1)
- PIK3C2A (phosphatidylinositol-4-phosphate 3-kinase catalytic subunit type 2 alpha)
- EPCAM (epithelial cell adhesion molecule)
- RHOQ (ras homolog family member Q)
- DDIT3 (DNA damage inducible transcript 3)
- MAP1LC3B (microtubule associated protein 1 light chain 3 beta)
- BANK1 (B cell scaffold protein with ankyrin repeats 1)
- PLBD1 (phospholipase B domain containing 1)
- TFPI (tissue factor pathway inhibitor)
- DHCR7 (7-dehydrocholesterol reductase)
- SEL1L3 (SEL1L family member 3)

Down-regulated or lower (162):
SYNM, ESPL1, MKI67, CKB, NEK2, GINS1, PRKDC, ASPM, STMN2, RAD51, FANCG, MCM4, CHAF1A, CHEK1, KIF23, DSCC1, VRK1, NEIL3, AEBP1, TRIP13, SOX4, MCM6, CEP55, SMC4, YKT6,
RFC2, MSH6, BUB1, PTGS2, POLD1, KIF20A, NCAPG, POLA2, UNG, NT5DC2, MYBL2, FAM111A, LMNB2, PCLAF, DUT, MGP, FN3KRP, CDC45, STMN1, PLK1, SFRP1, FBLN1, CCNA2, RAD51AP1, KIF18B,
TFPI2, HELLS, GTSE1, CENPE, ECT2, SPAG5, SPC25, RFC4, SLC2A5, MCM3, TACC3, PCDH9, HMMR, EFEMP1, OIP5, BRCA1, POLE2, PRIM1, SKP2, RFC5, FBXO5, BIRC5, MSH2, CDK2, LUM,
TOP2A, SMC2, NUSAP1, ASF1B, NKX3-1, TMPO, CDT1, PARP2, MELK, UBE2C, CENPU, TYMS, ORC6, MCM2, ADCY1, HNRNPAB, KIF4A, AURKB, CDC25A, IDH2, LIG1, TMSB15A, ZWINT, NREP, RRM1,
NUP93, RFC3, NDC80, IGF1R, PCNA, TTK, APOBEC3B, RNASEH2A, FOXM1, KIF11, MAD2L1, PBK, DHFR, CENPF, CDC6, CA2, EXO1, ATAD2, HMGB2, MCM5, CDC20, NEMP1, RRM2, CDK1, DTL,
ENPP2, SHCBP1, DLGAP5, GINS2, TK1, LMNB1, TPX2, TSPYL5, MYBL1, KIF15, RACGAP1, SPDL1, CHEK2, PRC1, NCAPH, GPM6B, TRMT5, NFKBIA, CCNE2, FANCI, FEN1, CDCA3, CCNB2, ACOT7, HOMER2,
CCNF, MCM7, CDCA4, IGFBP3, SRSF6, SLC26A2, KNTC1, RAD54B, NCAPG2, MCM10, MCAM, CENPA

Gene set: LJP006 LNCAP 24H-NVP-TAE684-10
